Gene set: DNASE2
Species: Homo sapiens
Database: Harmonizome dataset CM4AI KOLF21J CRISPRi Gene Perturbation Atlas
Description: deoxyribonuclease II, lysosomal. This gene encodes a member of the DNase family. The protein, located in the lysosome, hydrolyzes DNA under acidic conditions and mediates the breakdown of DNA during erythropoiesis and apoptosis. Two codominant alleles have been characterized, DNASE2*L (low activity) and DNASE2*H (high activity), that differ at one nucleotide in the promoter region. The DNASE2*H allele is represented in this record. [provided by RefSeq, Jul 2008] (NCBI Entrez Gene Database, 1777)
Set type: gene perturbation
Association: gene-gene perturbation associations by differential expression of gene A following perturbation of gene B
Measurement: gene expression by RNA-seq

Increased expression (227):
THEMIS, SHC4, SLC6A12, NPFF, NPIPB9, MSX1, CATSPER3, GNA15, FNDC1, GJA3, TMEM150B, SLC5A1, RHAG, TGM5, ADGB, OR1L8, GMNC, AGAP2, CD300LF, C1orf105, PAPOLB, FIMP1, ROM1, GOLGA8N, WT1,
SKOR2, MBD3L3, OLIG3, SKOR1, SLC25A41, PDZD9, IL5RA, SERPINA11, H3C13, TXNDC8, MAGEA2, PDIA2, OR2A42, PCDHB1, TNNI2, ZNF593OS, ASB12, ASB10, MYO1G, MUC20, S100A3, SHE, CIMIP1, LRRC8C-DT, THRSP,
CSNK2A2IP, SLC9C2, LYZL6, GPR25, NUGGC, GYPB, TNFSF10, SLC30A4, CPLX4, XAF1, HPR, OR51B5, DYNLRB2, BHLHA9, C1QTNF8, FMO3, CDK5R2, SLC1A7, NR0B1, SAA1, C9, LRRC70, GPR85, SDR16C5, CSAG3,
GATA3, CLEC3A, NXPE1, CCDC17, GLYATL1B, AKT1S1, MYO7B, SLC6A18, RNF17, TEX46, TMPRSS11F, GARIN6, NTRK1, HAO2, GBP6, USH1G, RAET1E, PVRIG, LOC390937, TMIE, RDH8, KCNS2, CETP, ODF4, HOPX,
HCRT, FOXP3, B4GALNT1, NACA, TMEM156, SERPINB11, EIF3CL, A1CF, CYP3A43, ADRA1B, MOBP, VCAM1, CGB7, NIPAL4, SUPT20HL1, OXGR1, NANOGNB, DUOX2, SLC13A2, LRRIQ3, CCDC154, ALAS2, HSPB7, MAP3K19, BPIFB4,
CFI, GLTPD2, WFDC9, IGIP, MMP13, FKBP1C, CFB, ASCL2, CLEC19A, BTBD16, SIDT1, CCDC87, DRC1, TEX29, CYP4A22, GJC2, LOC105378220, SERPINB7, ACY3, DNAH8, CEACAM21, IL17B, RNASE1, GALNT5, BPIFC,
STRC, MMP20, CERCAM, KGD4, KIT, KLK4, FYCO1, RBM5, ABI3, MATN3, ZNF501, COA7, YKT6, SPCS3, CEP126, NDUFA9, KCNH7, ATXN7L1, PEX11G, PLCB2, COMMD1, SLC16A1, TFPI2, PDGFD, PLEKHA4,
CDK5RAP3, GABARAP, GPSM3, KIF14, HEY2, CXCL17, NSL1, CBR1, SGPP2, NXPH4, GALNT11, KASH5, VPREB3, PRPS1, PRDM16, CAPN11, F2, CNDP1, KLK7, ZPR1, ANKMY2, WDFY3, TCL1A, AGBL5, FAM167B,
RAB3GAP2, MRPL19, RRAGA, ADGRG5, DNAJB12, FAM120A, PELP1, CDC45, PTS, PSMC4, PLEKHG5, COLEC11, PDZD11, PDE10A, TRPT1, PTGR2, ANKEF1, DHX37, TRAPPC13, TRPC4AP, PEX39, KIF11, ETV5, DISP1, TERF2IP,
DRC9, DIO2

Decreased expression (101):
- H4C1 (H4 clustered histone 1)
- DLEC1 (DLEC1 cilia and flagella associated protein)
- IGSF22 (immunoglobulin superfamily member 22)
- ULBP3 (UL16 binding protein 3)
- PVALEF (parvalbumin like EF-hand containing)
- LCN10 (lipocalin 10)
- RPEL1 (ribulose-5-phosphate-3-epimerase like 1)
- NOD2 (nucleotide binding oligomerization domain containing 2)
- BTBD19 (BTB domain containing 19)
- PFKFB1 (6-phosphofructo-2-kinase/fructose-2,6-biphosphatase 1)
- CLCNKA (chloride voltage-gated channel Ka)
- ZNF534 (zinc finger protein 534)
- POU3F2 (POU class 3 homeobox 2)
- ECM1 (extracellular matrix protein 1)
- UNC13C (unc-13 homolog C)
- AKR7L (aldo-keto reductase family 7 like (gene/pseudogene))
- SMIM38 (small integral membrane protein 38)
- ST6GALNAC1 (ST6 N-acetylgalactosaminide alpha-2,6-sialyltransferase 1)
- SLC2A2 (solute carrier family 2 member 2)
- HAPLN2 (hyaluronan and proteoglycan link protein 2)
- CHRD (chordin)
- PTPRQ (protein tyrosine phosphatase receptor type Q)
- ACHE (acetylcholinesterase (Yt blood group))
- SYCP2 (synaptonemal complex protein 2)
- ARAP3 (ArfGAP with RhoGAP domain, ankyrin repeat and PH domain 3)
- ANKRD13C (ankyrin repeat domain 13C)
- BAIAP3 (BAI1 associated protein 3)
- SLA (Src like adaptor)
- HTR1B (5-hydroxytryptamine receptor 1B)
- CPSF4L (cleavage and polyadenylation specific factor 4 like)
- PLET1 (placenta expressed transcript 1)
- RBM20 (RNA binding motif protein 20)
- TIGD6 (tigger transposable element derived 6)
- CH25H (cholesterol 25-hydroxylase)
- CAMK2B (calcium/calmodulin dependent protein kinase II beta)
- SV2B (synaptic vesicle glycoprotein 2B)
- ARHGEF28 (Rho guanine nucleotide exchange factor 28)
- NRK (Nik related kinase)
- ARSI (arylsulfatase family member I)
- PAK1IP1 (PAK1 interacting protein 1)
- HDAC5 (histone deacetylase 5)
- SETDB2 (SET domain bifurcated histone lysine methyltransferase 2)
- ARSA (arylsulfatase A)
- ZIC1 (Zic family zinc finger 1)
- MARCHF6 (membrane associated ring-CH-type finger 6)
- POFUT4 (protein O-fucosyltransferase 4)
- AHSP (alpha hemoglobin stabilizing protein)
- PRAG1 (PEAK1 related, kinase-activating pseudokinase 1)
- GRK4 (G protein-coupled receptor kinase 4)
- GGTA1 (glycoprotein alpha-galactosyltransferase 1 (inactive))
- HM13 (histocompatibility minor 13)
- FLACC1 (flagellum associated containing coiled-coil domains 1)
- GLB1L2 (galactosidase beta 1 like 2)
- ANXA9 (annexin A9)
- AUTS2 (activator of transcription and developmental regulator AUTS2)
- HSF2 (heat shock transcription factor 2)
- CA10 (carbonic anhydrase 10 (inactive))
- FAHD2A (fumarylacetoacetate hydrolase domain containing 2A)
- EAF1 (ELL associated factor 1)
- ELOVL2 (ELOVL fatty acid elongase 2)
- HADH (hydroxyacyl-CoA dehydrogenase)
- DDX56 (DEAD-box helicase 56)
- ASPG (asparaginase)
- LIPH (lipase H)
- IGF2R (insulin like growth factor 2 receptor)
- COIL (coilin)
- PARP1 (poly(ADP-ribose) polymerase 1)
- TRPM1 (transient receptor potential cation channel subfamily M member 1)
- MYOM1 (myomesin 1)
- SNX9 (sorting nexin 9)
- CES3 (carboxylesterase 3)
- TENT5C (terminal nucleotidyltransferase 5C)
- MYH9 (myosin heavy chain 9)
- TNPO2 (transportin 2)
- CNKSR3 (CNKSR family member 3)
- SLC30A9 (solute carrier family 30 member 9)
- CFAP73 (cilia and flagella associated protein 73)
- PWWP3B (PWWP domain containing 3B)
- ZNF667 (zinc finger protein 667)
- ZNF461 (zinc finger protein 461)
- RHOF (ras homolog family member F, filopodia associated)
- CAB39L (calcium binding protein 39 like)
- MAML1 (mastermind like transcriptional coactivator 1)
- TMX3 (thioredoxin related transmembrane protein 3)
- ZNF41 (zinc finger protein 41)
- ARFGEF2 (ARF guanine nucleotide exchange factor 2)
- MIER2 (MIER family member 2)
- PAXIP1 (PAX interacting protein 1)
- SPATA12 (spermatogenesis associated 12)
- KCTD9 (potassium channel tetramerization domain containing 9)
- TRMT10B (tRNA methyltransferase 10B)
- CYTIP (cytohesin 1 interacting protein)
- FSTL3 (follistatin like 3)
- ELMOD1 (ELMO domain containing 1)
- ALG9 (ALG9 alpha-1,2-mannosyltransferase)
- MIS12 (MIS12 kinetochore complex component)
- ME2 (malic enzyme 2)
- DUSP16 (dual specificity phosphatase 16)
- RASGEF1B (RasGEF domain family member 1B)
- TMED10 (transmembrane p24 trafficking protein 10)
- LONRF1 (LON peptidase N-terminal domain and ring finger 1)
